Set: CRCGN015_MCF10A.WT.HP_24H:L11
Species: Homo sapiens
Database: Harmonizome dataset Carcinogenome Chemical Perturbation Carcinogenicity Signatures
Description: resorcinol 32.43 um perturbation at 24 h in MCF10A.WT.HP (Carcinogenome)
Set type: small molecule perturbation
Association: gene-small molecule perturbation associations by differential expression of gene following small molecule perturbation
Measurement: gene expression by L1000 assay

Increased expression (18):
- CCP110 (centriolar coiled-coil protein 110)
- RELB (RELB proto-oncogene, NF-kB subunit)
- TBX2 (T-box transcription factor 2)
- AGR2 (anterior gradient 2, protein disulphide isomerase family member)
- CDKN1B (cyclin dependent kinase inhibitor 1B)
- FZD7 (frizzled class receptor 7)
- IGF1R (insulin like growth factor 1 receptor)
- TXNL4B (thioredoxin like 4B)
- GSTZ1 (glutathione S-transferase zeta 1)
- NPM3 (nucleophosmin/nucleoplasmin 3)
- EVL (Enah/Vasp-like)
- TIMM22 (translocase of inner mitochondrial membrane 22)
- TIMM17B (translocase of inner mitochondrial membrane 17B)
- TPD52L2 (TPD52 like 2)
- CASP10 (caspase 10)
- KLHL36 (kelch like family member 36)
- PRSS2 (serine protease 2)
- GNG10 (G protein subunit gamma 10)

Decreased expression (26):
HMG20B CYCS DSG2 POLR2I SLC5A6 DNAJA3 SCYL3 CBR3 MSN NDUFA7 TMEM147 PAM16 CD81 COX6B1 GPX4 NDUFB4 HIF1A BANP LOC107986346 TIMM10B GDF15 CD52 PPP2R3C TRAF1 CYB5A
TMEM260
